Organism: Homo sapiens
Source: Harmonizome dataset LINCS L1000 CMAP CRISPR Knockout Consensus Signatures
Set type: gene perturbation
Association: gene-gene associations by differential expression of gene A following perturbation of gene B
Measurement: gene expression by L1000 assay

Increased expression (250):
S100A8, GAPDH, BEX1, GNAS, CD200, F3, SNCA, LGALS13, S100A9, SERPINA3, FHL1, DCHS1, S100P, GREB1, NR2F2, C3, PEG3, ZDHHC6, TMEM255A, KRT13, ELOVL2, COQ8A, VLDLR, SERPINA5, SRPX,
CNOT4, PLN, USP7, TFF1, DES, TSPAN7, C7, PITX1, STC1, CAV1, HNRNPA1, ATP1A2, AOX1, SCD5, SPRR3, TGFBR3, HS3ST3A1, ABLIM1, EIF4B, ACTG2, MYH11, SORBS1, A2M, CXCL8, ST3GAL6,
CAMK2N1, MTA1, S100A7, CXADR, CADPS2, MS4A3, EPN2, ELANE, TARBP1, DLK1, CCL20, DKK1, TCEAL2, MPO, HSP90AB1, PRTN3, RPL10, IL33, ADH1B, USP10, IGFBP5, NRN1, PRAME, TFPI, RARRES1,
CES1, COG7, GAP43, CSTA, FABP7, AOC3, CXCL12, BCHE, COL15A1, IGSF1, MPDZ, EIF1, PRPF8, DDR2, ZFP36L2, ATP5MC2, OPHN1, HIGD2A, PDE4B, RSRP1, GYPC, SOX11, XPO7, ALDH1A2, SNHG32,
HBB, F5, EMP2, SORBS2, LDB3, SVIL, KYNU, KHDRBS3, CFD, TMEFF1, TGFBR2, RREB1, NELL2, DHRS3, APOD, RPL14, PLLP, JMJD6, NPTX2, MKNK2, ZBED8, BACH2, THSD7A, YBX1, CHRDL1,
SYNM, MAL, ANG, HACD1, ATP5F1C, ALB, CDH2, ADGRG6, ST6GAL1, COX4I1, MTUS1, ANP32A, SHROOM2, TXNL4B, CCNG1, ACYP2, DHTKD1, CLCA4, KCNMB1, OLFM1, CNN1, TMX4, ANXA1, TENT5A, RNASE2,
HS3ST1, USP24, LTA4H, CPB2, ST8SIA1, MYCN, LEFTY1, SALL1, VDAC2, LMOD1, RPS14P3, SMARCA1, BAG3, PRDX2, ELAVL4, SGCG, ADORA2B, PCBP2, GPC3, NPM1, PSCA, AKR1B10, NCAM1, ITM2A, MAOB,
ANXA10, ATP1B2, SLC6A15, KLHL4, AHSG, ITIH2, SEPHS1, ITGA4, MGP, PAH, ATP5F1B, CYP3A5, MAP2K5, FHOD3, CNIH3, SERPIND1, COL4A5, SRSF4, WFDC1, CNR1, GUCY2C, AKR1C2, THAP10, APOA2, RBM39,
RSL1D1, GNE, KRT81, RSRC2, CNOT8, TUBB2A, PBX1, ACAA1, NPIPB3, PRKCA, AFP, PROM1, CCR2, FZD3, COL4A6, FAXDC2, RNF125, IL1RAP, CEACAM1, MUC5AC, SRSF5, SF3A3, ABCA8, HHEX, DTNA,
DZIP1, HP, PNN, ARCN1, PIAS1, ZNF227, IMPDH2, CERS2, AGTPBP1, LTF, APOH, ALDH1A3, TREM1, HK2, MKI67, CXCL5, ARHGAP32, SHB, ASCL1, NRXN3, NFASC, GATA6, SERPINF1, IL1RN, CRISP3

Decreased expression (250):
IFI6, ISG15, SIRT3, JCHAIN, GJA1, IFI44L, IFIT1, CXCL14, IFI27, IFI35, IFITM1, GBP1, AMDHD2, CXCL10, CXCL13, MX1, AKR7A2, APOBEC3B, IFI44, PGGHG, KRAS, IRF7, GOLIM4, COMP, DDX60,
IFIT3, CXCL9, NNMT, NLRP2, RSAD2, INHBA, AKR7A3, MXRA7, RNASE1, TYMP, TNFSF10, RRAS2, FOLR1, PENK, CADM1, KRT17, SOCS1, HERC6, IDO1, BIK, CCNA2, PON2, PLEKHA5, GGT1, IFI30,
GPR137B, SERPINI1, SPINK2, KLF13, ACP5, CRISPLD2, STAT1, GLS, CXCL11, C1QA, OLFML2B, HERC5, COL5A1, MT1X, COL6A2, TAX1BP3, COL16A1, SDC4, SNAI2, CD40, CDH11, RHOBTB3, BMP2, ITGAV, TAP1,
THY1, COL11A1, CD81, ITGBL1, SYNGR3, MAFB, PARP12, IFITM2, NSMF, TCEAL9, COL3A1, FOSB, LY96, XAF1, BST2, LRRC15, GZMA, NTRK2, MICAL2, SLC7A8, RIN2, POU2AF1, GRAMD2B, EVA1B, USP18,
CD9, RHOF, CASP2, LY6E, AIM2, GALNT1, PTPRCAP, OAS3, BGN, DAPK1, MAP7, RCAN3, MN1, LRRC17, LYPLA1, ELN, HEPH, VCAM1, NINJ2, KLF5, KRT16, GNA11, QDPR, ACOT9, PSTPIP2,
CCNE1, TPST2, OAS1, TNFRSF14, HOPX, CCN2, LMNA, SBF1, NEAT1, IL18, GGTLC1, MZB1, HCP5, TMEM106B, PRKCZ, GNG10, DSE, NPY, NEFH, KDELR3, SEL1L3, PHTF2, OPLAH, FSTL1, GSDMD,
LUM, BICC1, RIGI, PALLD, ABCC4, IL32, NBL1, BIN1, PXDC1, LAPTM4B, LY75, GGH, ATF3, COL6A3, ARMCX3, ACAN, LAMP5, ARAP2, LRFN4, HTRA1, SPON1, WSB1, EPHB2, MMP9, SPATA20,
RHOC, SPATS2L, KRT14, PDGFRA, IRF9, DHRS11, HMOX1, CDKN2A, GPNMB, CD58, OASL, KLK5, SST, CCL8, BBLN, IFIT2, AGRN, LIMA1, ADAM12, RRAGC, DVL1, CHKB, KCTD12, CTSV, NXT2,
GSDME, PRKCI, SORBS3, CCNG2, CEL, RGS14, RGL1, ATP2A3, TCF4, GAS6, FEZ2, SOX9, MTCL1, CYBRD1, TMEM14A, PDLIM2, CHIC2, SAMD9, ADSL, CDK9, FGFR3, IGFBP2, MT1H, CALB1, UBE2L6,
SLC1A3, LAMC2, COMMD8, PDP1, IFIH1, ZSCAN18, ISLR, PSMB8, EBI3, AGPAT2, MET, RCAN1, MT1G, SMYD3, PLBD1, COL10A1, EPHB6, PLXNC1, IFIT5, NXN, SLC50A1, TMEM106C, MT1F, DPP4, ZFHX4

Set: U2AF1
U2 small nuclear RNA auxiliary factor 1. This gene belongs to the splicing factor SR family of genes. U2 auxiliary factor, comprising a large and a small subunit, is a non-snRNP protein required for the binding of U2 snRNP to the pre-mRNA branch site. This gene encodes the small subunit which plays a critical role in both constitutive and enhancer-dependent RNA splicing by directly mediating interactions between the large subunit and proteins bound to the enhancers. Alternatively spliced transcript variants encoding different isoforms have been identified. [provided by RefSeq, Jul 2008] (NCBI Entrez Gene Database, 7307)
Link: https://ncbi.nlm.nih.gov/gene/7307
